PIGC
Homo sapiens, Harmonizome dataset CM4AI KOLF21J CRISPRi Gene Perturbation Atlas

phosphatidylinositol glycan anchor biosynthesis, class C. This gene encodes an endoplasmic reticulum associated protein that is involved in glycosylphosphatidylinositol (GPI) lipid anchor biosynthesis. The GPI lipid anchor is a glycolipid found on many blood cells and serves to anchor proteins to the cell surface. The encoded protein is one subunit of the GPI N-acetylglucosaminyl (GlcNAc) transferase that transfers GlcNAc to phosphatidylinositol (PI) on the cytoplasmic side of the endoplasmic reticulum. Two alternatively spliced transcripts that encode the same protein have been found for this gene. A pseudogene on chromosome 11 has also been characterized. [provided by RefSeq, Jul 2008] (NCBI Entrez Gene Database, 5279)

Set type: gene perturbation
Association: gene-gene perturbation associations by differential expression of gene A following perturbation of gene B
Measurement: gene expression by RNA-seq

Increased expression (271):
GADL1, SETSIP, OXT, AVP, BMP3, MYO1G, CSAG1, SP5, ETV2, RNF39, C1GALT1C1L, TMEM119, NEUROG3, NOTUM, VCX3A, TDRD9, C9orf152, IL1R1, LRRC10B, TMEM217, UBA7, CPB2, EVPL, KIAA1755, GCSAM,
GALNT5, LPA, AOC1, CHRDL2, STOML3, IL33, IL32, MMP13, ANGPTL3, NLRP6, NLRP9, ICAM2, KRTAP5-5, LEP, PODN, SOST, SRPK3, RHOJ, CD34, MMRN1, MNX1, TRIM31, TRPV2, GOLGA6L2, HNF4A,
NTRK1, SRPX2, SBK3, TFEC, ZACN, USP26, SLC26A4, IGFL2, TLR8, LIPJ, SLFN14, OR8D1, DUSP9, THPO, TMIE, MAP1LC3C, DMP1, PTPRH, F8A2, TLR7, CELF3, CABP4, CYP2E1, PTH2, PLCH2,
OLIG1, NOL3, PRR4, DIRAS2, CCR8, SAA1, REN, TKTL2, GJB4, OR2AG1, SCGB3A1, FABP1, KCNT1, SLC12A3, GPR151, SSTR1, PIWIL3, GSTM5, EPB42, TRIM74, H1-8, EPCIP, WFDC6, MEIOSIN, SERINC4,
UBE2L5, SLC6A13, CFAP299, H2BC12L, AKR7A3, KLHL41, GCOM1, MGP, SPMIP7, POF1B, DRC5, TEX13C, SERPINB11, BTNL3, ADORA3, SPATA31H1, APOC4, SMIM45, NHERF4, CHIT1, CTXN2, ITGA10, IL9R, TMPPE, LITAFD,
DLX2, PRTN3, EFCAB3, CDRT15L2, BCL2L15, TAT, TEX53, S100A1, CDK20, KISS1, C1orf232, ANKRD20A1, EGR3, CTSS, ZMYND10, HTRA4, YIPF7, DMRTB1, MYOCOS, C9orf57, LY6G6C, WDFY4, SCPPPQ1, GCM1, CETP,
CYP3A43, ALLC, SEC14L3, GRAPL, PRAP1, PDC, SULT1C3, TRPM2, CANX, HEMGN, PRSS54, OR9Q1, CFAP157, CHCT1, FNDC9, CBY2, GLYATL3, ODAPH, IL40, HTR2A, CCDC190, MRLN, PRSS55, KRT15, CSNK2A2IP,
SPRN, SMPD1, CPSF1, ASIC4, RASGRF1, FGF18, LRIG1, GPR180, PLA2G4C, CPED1, CHST11, NUMB, SLC2A3, CRACDL, PLCXD3, SHC2, KRR1, TAF7, RANBP2, MAP1LC3A, NUDT3, RHBDL1, DHRS2, PGM3, TMEM161A,
IRS2, ZNF627, TMEM63B, CDC20B, ATP11B, EPX, ZSWIM1, AKAP14, SLC71A1, NPIPB13, SRD5A1, RNLS, NCS1, IL13RA1, CD8B, HSPH1, FUT1, RCOR1, PDIA4, VPS39, FDX2, CACNB3, SYNPR, DUSP6, UXS1,
PER3, PIN4, CCDC73, PTPRQ, ST6GAL1, SPATA9, UFSP1, LY6G5B, ABCC11, CASS4, PPIF, IMPG2, MOG, FAT3, EFNA2, PGAP6, SERINC5, AK4, CLIC1, FBXO3, ZFP82, RND1, MAEA, PTPRJ, LMNA,
RETSAT, SLC35F4, CCDC69, PELI2, TBL1X, FKBP8, CENPB, S100A4, ERCC6L2, RAB1A, LIF, SLC7A10, CEP192, SLC35F1, GPR153, OXA1L, NEO1, LAMA1, CEBPG, CDIP1, ABL1

Decreased expression (126):
SPATA31G1, CIITA, MARCKSL1, RFPL3, SNPH, RPL39, CRIP1, C16orf86, IL2RB, CHRNB2, NDST4, NUTM2D, HSPB2, OSR2, MUC6, HTR6, SPMIP11, PNMA8C, CCDC194, SMIM36, H1-6, OTOA, SPATA22, CDKN2A, CATSPERQ,
NKX2-5, LTC4S, MYT1L, BRDT, NLRC3, PLA2G5, MB, SLC22A31, BHLHA15, CLDN19, NIPAL4, RRH, GPR150, ENTPD3, APBB3, TRIM27, RHOF, DTX3, TCTN2, ILF3, ACTR1A, THOP1, CDK15, PLEKHG4B, SURF6,
PXDNL, RPS23, YWHAQ, GLYCTK, FOXK1, PAN2, RPL34, MPPED2, TBC1D31, NSRP1, FMNL3, INTS14, STK17A, PCDH12, KCNMB1, PROSER3, KDM3A, PCBD1, HIBADH, HNMT, KCNJ11, ZNF565, SRM, FDXACB1, COL11A2,
TOMM6, MRPS26, CSTB, TRPC6, TEK, POLR2K, TMEM272, SPIDR, GGTA1, ANOS1, GRPR, UPF3B, GYS1, RFX5, H3C4, GSK3A, PLIN3, KLHL2, MTDH, DYNC1I2, ST7, TPI1, SNX19, GYPC, PPP1R3E,
PPIL6, CENPV, DHX29, VPS54, CDK2AP1, PET100, GRPEL1, SYF2, GPX4, CHMP4A, TDRD12, GPR173, COPS6, CEP95, SLC8A1, UQCR11, COG5, C4orf51, AKAP17A, PAPSS1, ABCG4, RPL18, ANP32B, KCNMB3, POLR1G,
CTIF
